Organism: Homo sapiens
Source: Enrichr library LINCS L1000 CRISPR KO Consensus Sigs
Set type: genes differentially expressed after knockdown, knockout, mutation or overexpression of the named gene
Resource: https://maayanlab.cloud/sigcom-lincs/#/Download

Up-regulated or higher (247):
ASS1, CYFIP2, PLOD2, HSPA1A, GADD45A, FRMD4B, ADCY9, HTR2B, RPS6KA2, TIPARP, KMO, PLAAT3, FGG, FGB, TCTA, SERPINA5, PLK2, NMRK1, LTF, S100A7, TTC39A, CSRP2, BIRC3, YPEL5, ARHGAP29,
PBLD, BEX4, CXCL2, BASP1, NID2, HTATIP2, PI3, SLC67A1, PDGFC, CXCL1, CRYBG1, MYBL1, TNIP1, HECA, GPR137B, CAMK2N1, TPBG, RBM47, MGLL, ASNS, TUBB6, SLC25A1, CHL1, TRIP6, GOLT1B,
MTF2, KLHL24, RRAGD, GCNT3, NELL2, IFI27, PTGS2, ARMCX3, JARID2, CDH6, COCH, ZYX, TBC1D4, DDIT3, SERPINB2, DUSP5, HSPA2, SYT1, TUBB2B, RASSF4, IER5, SLC15A2, MAMLD1, CD55, TFRC,
SLPI, HMGCS1, ALCAM, MBOAT7, HPGD, GALC, KRT17, COG7, UGCG, CYP1B1, CXCL13, CHAC1, PPP2R3A, FIS1, FKBP11, EPB41L3, RSRP1, COBL, TUBB2A, ASPA, MDK, DHRS2, ITPRID2, STAP2, ATP2C1,
HLA-DPB1, STEAP1, ISG20, TFPI, DSP, AOC1, S100A11, STX16, LCN2, PLIN2, TES, CDKN1A, DCT, PPP1R16B, CLDN7, RAMP1, KRT8, EDN1, TSPAN8, PPDPF, PDZK1IP1, ARID4B, IGF1R, MT1F, PAPSS2,
MVP, PARP12, CITED2, RAB9A, CCL20, MAF, SLC39A8, TSPAN1, KDM3A, STXBP2, HSPB1, HK2, HSPA6, PRSS8, SLC25A46, CAPN3, CA12, SAT1, MT1M, MICAL2, TOX3, TGFA, KDELR3, DNAJB1, AKAP12,
PHLDA2, MFSD1, HGF, CCNG2, KRT14, SULT1C2, STAT1, KDM6A, AKAP9, LSM5, MICAL1, MAOB, CTSA, DNAJB2, STC1, TNFSF10, SEMA5A, ANXA1, NPDC1, ATF3, KRT18, SEMA3C, PTEN, SLC3A1, MT1X,
POLD4, ZMYM2, JCHAIN, REG1A, MAGEA1, KRT19, FGF13, RTCA, ADAMTS1, WDR45, NDRG1, GRN, HSPB8, HSPA8, AGR2, IRF7, HERC6, TGM2, SERPINB1, SEPHS2, GJA1, HGD, MLPH, MSMB, GPRC5A,
NPY1R, SLC38A2, IL6, IPO13, TSPO, F3, CXCL8, GPM6B, SMURF2, ORAI3, SSBP2, CTSC, CRYAB, SLC1A1, SNCA, PRKAR2B, TFPI2, LHFPL2, GULP1, PFKFB3, ARPC1B, FAM13A, STK10, NT5E, SEC24A,
MINK1, LXN, FEM1C, KCNJ16, SLC4A4, RPS27L, DNAJC12, CD37, CFB, GDPD3, CPM, P4HA2, RELN, EGF, DBI, APOC1, SORBS3, SYBU, SERPINA1, SPON2, IFI6, RGS2

Down-regulated or lower (249):
XPO7, UBE2N, ME2, TMPRSS3, IL18, POLR2I, PLVAP, ELN, MECOM, KDM1A, APH1A, S100A8, NUP160, PER3, ALDH1A2, OGFOD3, CDCA4, NUCKS1, CXCR4, VSNL1, RBBP4, TMEM14A, IFT57, TRMT112, CA9,
KCNN4, NR1D2, ANXA6, CCDC25, THYN1, NPR3, COL10A1, MYBPC1, SCG5, MANF, GPSM2, THOC7, EIF1AY, THAP12, PPA1, BAMBI, GGH, VPS72, ENPP2, IDH2, ARHGEF10, ACTG2, HOPX, ASPN, DDX10,
MEIS1, PRRX1, PRKCH, NUDT21, RBBP8, HSD11B1, GAPDH, ACTA2, ADAT1, SMARCA1, ALDH1B1, ADA, SLIT2, NCAPD3, DCPS, PRMT1, FABP7, DPYSL3, ISL1, TYMS, GINS1, MFAP5, TFDP1, PAFAH1B1, CPE,
CIT, BCAT1, EPHB2, FOCAD, MIS18A, TSPAN7, METTL8, PRDX4, FERMT1, EREG, RNPS1, PDPK1, FTO, CSK, EPHA3, ELAVL1, BCL2A1, ITGBL1, ADGRE1, KDM5D, HS2ST1, IGF1, PAXIP1, ADAM28, SLC16A1,
ZNF423, DIPK1A, CCDC85B, SPARC, SEH1L, SLCO3A1, COL8A1, ELANE, SLC25A15, PDLIM3, AGPAT5, RPRD1A, RRS1, IGFBP2, ACOT9, HYOU1, AURKB, CXCL14, U2AF1, ETS2, MAP7, METRN, APLP2, TMEM147, CCDC92,
DCXR, GLO1, SPARCL1, ST6GALNAC5, GLG1, AKR1C2, MTCL1, CHEK1, LGR5, SPRY1, ASH2L, PROCR, LAPTM5, CNPY3, TACC1, ANGPTL2, FHL1, ITGA6, CD93, RPA3, ANP32A, EIF4G1, SUB1, CTSZ, NINJ2,
COL5A1, PRTN3, FBN1, SF3B3, GOT2, DCAF10, SCRG1, MMP2, HSD17B6, RCN2, FADS2, DIRAS3, CD1B, ANOS1, ACTB, PTGIS, C1QTNF3, F13A1, HNRNPA3, SDC1, ARL5A, DLAT, TIMP3, ANGPT1, RNASE1,
ZDHHC13, KIF15, ZW10, HMGB1, PCP4, TNNI2, SPP1, CETN2, SPRED2, TMEM123, UNG, SLCO1B3, ZSCAN31, MTHFD1, CSGALNACT1, CD40, KIF14, ZFHX3, FGFR1, ERH, OLFML2B, CCNF, PCNA, CCND1, NR3C1,
IMPA2, KLK5, PLPBP, ATP6V1B2, NPM3, IPO5, MSH2, TNKS, ZNF395, AUTS2, RAG1, CD99, SLC43A3, AASDHPPT, DNAJA3, USP7, RAB31, PCSK1, PRKD3, EML4, TIMM22, COMP, SYNM, CHGB, CALD1,
PUS7, RPL39L, DDHD2, IFRD2, NFATC3, NME1, RPS4Y1, CFAP298, MCM6, SFRP4, TMEM38B, IARS2, CNOT7, COL4A2, PDE4B, PHACTR2, SRSF1, CD1E, EIF2AK1, PBX3, SEPHS1, EXPH5, PTK7, SPTAN1

Gene set: CTNNB1
